Gene set: OSR1
Species: Homo sapiens
Database: Enrichr library LINCS L1000 CRISPR KO Consensus Sigs
Set type: genes differentially expressed after knockdown, knockout, mutation or overexpression of the named gene
Resource: https://maayanlab.cloud/sigcom-lincs/#/Download

Up-regulated or higher (249):
A2M, AASDHPPT, ACTA2, ACYP1, ADH1B, ADK, ADORA2B, AEBP1, AK4, ALDH1A3, ALDH5A1, ALG5, ANGPT1, ANOS1, ANP32E, AQP4, ARHGDIB, ASPN, AZIN1, BARD1, BGN, BIRC5, BPIFA1, BUD23, C7,
CCDC85B, CCL18, CCN2, CCNA2, CD14, CD2, CD300A, CD3D, CD48, CD52, CDC20, CDCA4, CDH11, CEMIP, CENPF, CENPU, CFAP298, CHEK1, CHI3L1, CHODL, CHPT1, CILP, CLDN10, CLEC11A, CLIC5,
COG2, COG7, COL10A1, COL11A1, COL5A1, COL6A3, COMP, CPVL, CTDSPL, CUTC, CXCL12, CYP1B1, CYP27A1, DBF4, DCN, DDHD2, DLGAP5, DMTF1, DNAJC15, DNAJC9, DOK5, DPYD, EDNRA, ELF3, ELK3,
ELN, EPCAM, ESD, EXOSC8, EXPH5, F2R, FABP7, FAP, FASN, FERMT1, FGFR3, FMO2, GALNT6, GAS1, GGH, GINS2, GLUL, GNAS, GPHN, GSTO1, GTPBP8, HAT1, HEATR1, HMGB1, HMGB2,
HMGB3, HOPX, HS2ST1, HS3ST2, ID3, IDH2, IFITM1, IFITM2, IFITM3, IGFBP2, IL10RB, INHBA, IPO5, IQGAP2, ISOC1, ITGB3BP, ITGBL1, ITM2A, ITM2C, KDM5D, KIF15, KIF20A, KRT19, KRT7, LAPTM5,
LCN2, LMO4, LPL, LRRC15, LTA4H, LTBP2, LTF, LYPLA1, MAPT, MCM4, MCM6, MEIS1, MGP, MIS18A, MMP9, MOXD1, MREG, MRPL15, MRPS16, MSLN, MSMB, MUC16, MUC5B, MXRA5, MYH10,
MYH11, MZB1, N4BP2L2, NBL1, NEK2, NINJ2, NIPSNAP2, NPY, NR2F1, NR2F2, NUCKS1, NUDT11, NUDT21, NUP37, NUSAP1, OGFOD1, PADI2, PCDH9, PCNA, PCOLCE, PDLIM3, PER2, PLAAT4, PLN, PLPBP,
POLE2, POSTN, PRKD3, PRRX1, PTGIS, PTPN13, PTTG1, PURA, RAB25, RAD21, RANBP9, RARRES1, RBBP8, RBM3, RBP1, RDX, RFC3, RGS10, RNF141, RPIA, RPL14, RPS4Y1, S100A2, S100A8, SASH3,
SCGB1A1, SCNN1A, SDHD, SERPINA3, SERPINF1, SFRP4, SFTPA2, SFTPC, SFTPD, SGPP1, SIRT3, SIVA1, SKP2, SLC26A2, SLC27A5, SLC5A6, SLPI, SPA17, SPARC, SPARCL1, SPCS3, SPOCK2, SPON1, SPRY1, SRPRA,
ST6GAL1, STEAP1, SULF1, SUMO3, TAGLN, TBX2, TEX30, TFDP1, THAP12, THBS1, THBS2, THY1, THYN1, TIMP3, TLK1, TMC5, TMT1A, TPM4, TRIP13, TSEN2, UFM1, UNG, VWA8, ZW10

Down-regulated or lower (246):
SGK1, TUBB2A, SLC39A14, VNN1, STAT6, IFI27, STC1, ZEB2, GLRX, RGS13, ACADVL, ITGA3, HOXB7, UBR4, NAV2, FLG, KIAA0930, SLC4A2, GNS, TENT5A, PXDC1, PRTN3, TFF3, AMOTL2, RAB9A,
SPRR2B, BRD4, AKR1B10, LRP10, DDIT3, BTG2, DNAJA3, CRCT1, IRF8, GADD45A, ITIH5, STX4, ANGPTL4, MVP, HSPA1A, PFKP, CTSG, ARNT2, NTRK2, FAM13A, TRIO, PLA1A, PIGB, IGF2R, TAC1,
CTSA, MATN2, GRN, TBX3, TUBA4A, VAT1, PLOD2, CLTB, SLC25A13, AZU1, MFSD1, SLC75A1, FGF13, CSRP1, CDKN1A, MAP3K8, TGFBI, ACTC1, ADAMTS5, ISG20, MID1IP1, RTN2, UCP2, SQSTM1, CTSL,
SEPHS2, CITED2, SLC6A8, MGRN1, FAM50A, MS4A3, MLLT11, MSRB1, ELANE, PLEKHM1, IL1R2, SLC38A1, CLGN, USP3, MAP4K4, MYRF, FADS3, BEX1, HHEX, LYST, ANK2, TM4SF1, GSN, NDRG1, SWAP70,
UCHL1, BEX3, SULT1C2, TFPI2, CXCL11, HMOX1, RRAGC, MET, PIK3CD, MT1F, PROCR, PFKFB3, COXFA4L2, PRAME, HK2, GJA1, PPP1R3C, ELF4, FOSL2, PHLPP1, TUFT1, EPB41L3, CCN3, CRYAB, INHBE,
PGF, EEF1A2, HSPB1, STMN2, SCGB2A2, INPP1, VEGFC, HGD, P4HA2, TUBB2B, AIM2, GATM, GNG11, BMP2, VLDLR, CXCL5, HTATIP2, GPX3, MT1G, HSPA6, DEFB4A, DDX3X, FKBP4, ACKR3, SLC2A5,
PDGFD, TRIB3, KLF4, BIRC3, IFIT1, LARP6, REG1A, ST13, SERPINI1, TIPARP, ITGAM, SPATA20, KDM6A, ADAMTS1, LGALS4, P3H2, NIT1, TFF1, RIT1, UVRAG, SLC3A1, SLC2A6, PLAAT3, RNASE2, MITF,
PACSIN2, TOX3, QSOX1, SFRP1, EGR1, KANK1, EDNRB, MGLL, SLC30A1, SIRPA, FAM13B, MT1M, SEMA6A, TNFRSF21, SELE, CDIPT, CXCL1, ARHGEF2, MTCL1, APOLD1, HSPB8, GRIA2, SERPINB2, PDZRN3, CEACAM1,
BASP1, CARD10, ARID4B, CD40, STC2, COL4A5, KCNJ16, ARF3, GTPBP2, DCLK1, CA2, MXI1, MAF, RAB29, SOCS1, SMAD3, SLCO4C1, TNFRSF10B, IL6, TPP1, SEZ6L2, AKAP8, HOXB6, MAPK6, CHAC1,
ATP6AP1, PPARG, CCNG2, LGALS3BP, QPCT, SOX9, DNAJB6, BTG1, ABCC1, WLS, GDF15, CST3, MMP3, KAT2B, IDO1, KRT81, ABLIM1, ZNF267, TMEM45A, AZGP1, UPP1
